Gene list: BRD-K94012289_OSI-027_MCF7_24_h_3.33_um
Species: Homo sapiens
Database: Harmonizome dataset LINCS L1000 CMAP Signatures of Differentially Expressed Genes for Small Molecules
Set type: small molecule perturbation
Association: gene-small molecule associations by differential expression of gene following small molecule perturbation
Measurement: gene expression by L1000 assay

Increased expression (93):
RARRES1, TNFRSF10B, ZNF91, MINDY1, CCNG1, ANXA4, OGT, ST6GALNAC2, SERPINF1, LETMD1, PILRB, CD24, BNIP3L, SLC35E2B, CCN2, CAMLG, HBP1, OPTN, ENPP2, MFAP5, USP34, RALGDS, TSPAN1, FAS, CCNG2,
IMPDH2, NOP53, SH3BGRL, WDR45, CRYAB, HSPA6, TNFAIP2, ZNF277, BEX1, TPP1, MYC, SNHG32, 1060P11.3, ARMCX1, BTG1, RAB13, WASL, DNAJC12, MXI1, LDOC1, EIF3D, CAMK2N1, PDLIM1, RPS11, ATP5MC2,
CXCL10, PTEN, PLAU, LXN, PCBP2, IGF1R, APOD, FXR1, H2AC6, TFPI2, CDK5RAP3, SFRP1, IRS2, POLR1D, TTC3, ENPP1, NSA2, CTDSP2, RNMT, SELENOP, TSPAN31, VCAN, H2AC25, ERBB3, MARCKS,
HNMT, RPL31, KLHL21, PTX3, TXNIP, RPS27L, IRS1, SPATA20, PNRC1, TOX3, NEAT1, TBX3, FXYD2, BIRC3, ABCA1, IGBP1, EIF4B, MAL

Decreased expression (57):
ACAT2, ADI1, AK1, ARPC5L, BRCA1, C4BPA, CCNE2, CDC25A, CDC45, CDC6, CYP4B1, DHCR24, DHCR7, DTL, ENO1, EREG, FEN1, FOXF1, GAL, GALE, GINS1, GINS2, GRWD1, HAT1, ID1,
LAPTM4B, MAP2K3, MCM10, MCM2, MELK, MSMO1, MYBL2, ODC1, PARP2, PGC, PHGDH, PHLDA2, POLE2, PSMC3, PSMD11, RAB5IF, RAD51, RAD54B, RFC2, RRM1, RRM2, SCD, SEL1L3, SLC7A11, SLC7A5,
SPTSSA, TFRC, TK1, TLR4, TMPO, TUBB6, TUBG1
